BRD-K97994060
Homo sapiens, Harmonizome dataset LINCS L1000 CMAP Chemical Perturbation Consensus Signatures

Set type: small molecule perturbation
Association: gene-small molecule associations by differential expression of gene following small molecule perturbation
Measurement: gene expression by L1000 assay

Increased expression (45):
ENOSF1, RPS4Y1, ALDOA, ARHGEF38, BTK, TRIM10, EPHA3, TLR8, SELENOP, FCER1A, DYNC2H1, MECP2, SLC16A7, GML, MYH1, USP9Y, DAP, SLC66A3, BBX, UBFD1, CYSLTR2, CYBB, RNF115, NTNG1, IL10,
TSHB, ZFY, DLGAP2, GP6, HERC3, SYNDIG1, MME, FAM90A1, NLGN4Y, AKR1C2, HSPB7, POTEKP, TBL2, BAD, TMEM260, CAMTA2, FABP3, RAB11FIP2, OR2S2, TREML2

Decreased expression (42):
- HSD17B10 (hydroxysteroid 17-beta dehydrogenase 10)
- APBB2 (amyloid beta precursor protein binding family B member 2)
- XIC (X chromosome inactivation center)
- VPS28 (VPS28 subunit of ESCRT-I)
- PKP2 (plakophilin 2)
- MAP4K4 (mitogen-activated protein kinase kinase kinase kinase 4)
- NPEPL1 (aminopeptidase like 1)
- PIWIL1 (piwi like RNA-mediated gene silencing 1)
- JADE3 (jade family PHD finger 3)
- MYCT1 (MYC target 1)
- TLX2 (T cell leukemia homeobox 2)
- KANK3 (KN motif and ankyrin repeat domains 3)
- OXA1L (OXA1L mitochondrial inner membrane insertase)
- ADCY8 (adenylate cyclase 8)
- IARS2 (isoleucyl-tRNA synthetase 2, mitochondrial)
- GNAI1 (G protein subunit alpha i1)
- CRYGC (crystallin gamma C)
- ANKRD6 (ankyrin repeat domain 6)
- XPO1 (exportin 1)
- ZSCAN5A (zinc finger and SCAN domain containing 5A)
- DHRS1 (dehydrogenase/reductase 1)
- PCDH1 (protocadherin 1)
- TEAD1 (TEA domain transcription factor 1)
- CLDN5 (claudin 5)
- MAP2 (microtubule associated protein 2)
- ACAP1 (ArfGAP with coiled-coil, ankyrin repeat and PH domains 1)
- ELAVL2 (ELAV like RNA binding protein 2)
- ADCY9 (adenylate cyclase 9)
- SRSF6 (serine and arginine rich splicing factor 6)
- HYAL4 (hyaluronidase 4)
- RBMXL2 (RBMX like 2)
- CDH5 (cadherin 5)
- UNC5C (unc-5 netrin receptor C)
- FAF2 (Fas associated factor family member 2)
- ACYP1 (acylphosphatase 1)
- IGF2BP1 (insulin like growth factor 2 mRNA binding protein 1)
- KIF20A (kinesin family member 20A)
- ZNF7 (zinc finger protein 7)
- RAPGEF5 (Rap guanine nucleotide exchange factor 5)
- LETMD1 (LETM1 domain containing 1)
- DDIT3 (DNA damage inducible transcript 3)
- HTATIP2 (HIV-1 Tat interactive protein 2)
